# BRD-K91137832

Organism: Homo sapiens
Source: Harmonizome dataset LINCS L1000 CMAP Chemical Perturbation Consensus Signatures
Set type: small molecule perturbation
Association: gene-small molecule associations by differential expression of gene following small molecule perturbation
Measurement: gene expression by L1000 assay

Increased expression (176):
WIF1, HLA-DMA, DLX4, BZW1, ATP6V0A4, PTP4A1, FAT1, HLA-DRB6, GRIA1, BMPR2, FCN3, LACTB2, CLUHP3, CALCRL, RAB5IF, RANBP17, SFMBT1, NEDD4L, KRTAP2-4, ARNT2, MIA, GPD2, UBA6, ABCB4, FEZ1,
ALDH3B2, ANG, HLA-DPA1, SPCS1, GALR1, TSPYL1, PDCD6, EMCN, EPHB4, TIMM17A, SRGN, IFI44, WNT16, CST5, ZNF557, FOXI1, PGC, ADGRG6, TMED10, H2AC13, HADHA, MYO16, CETN3, METTL16, EFNB3,
PON3, PRPF40A, ROBO1, AKT1, SLC35A3, SMARCA5, CPS1, HERC2P3, SEPHS2, HLCS, COPS8, ST3GAL4, SPINK5, KCNA2, EXT1, UXS1, NPAS2, RIMS2, SOX5, EMP2, ARF4, FGF5, SERPINB7, MOB3B, ASCC3,
PDZD2, CBFB, ITGA10, FZD6, SAR1B, PARP11, SLC25A5, LOC283683, GUCY1B2, PAX3, MALL, COQ6, CCNA2, PRDM13, KITLG, SPTSSA, APLP2, NCBP1, CDKL2, SAV1, C4BPA, SLC25A32, SIM2, SEMA4F, CCT6A,
CDH5, GPR87, PGAP1, DAP, H4C7, TRPM8, SCGB1A1, HYAL1, PON1, AQP6, ADGRF5, IRX4, ATAD5, HLA-DMB, NFYB, ARHGAP29, GJA5, NAAA, GLCE, ZNF460, RAMP3, ZFAND1, POLDIP2, C4BPB, TSPO,
FOXD2, ST8SIA2, UGGT1, DDX60, ABCD3, SLC25A30, IL2, PAM, HEY1, PRPS1L1, TMC5, MYO1B, RAB4A, AFF4, ABCA12, GNA14, NKX2-5, ATP6V1C1, ZNF550, FRMD4A, ITPRID2, ZNF440, ZNF343, NAA11, LOC202181,
TSPAN1, SEC24B, GTF2H4, CHAD, CALU, DCHS1, LGI2, MECOM, PIEZO2, H1-1, TTC9, RHOA, TFPI2, KIF5C, CTSC, ADAM20, TPGS2, COL9A1, TSSK2, MED4, CD52, GADD45A, ATP6V0B, SEMA6D, GINS4,
C3orf52

Decreased expression (228):
PABPC4, AGL, LHPP, SPAG7, DUSP22, TNFAIP6, JUP, STAP2, CDC42EP2, THRA, FAM50B, PLSCR4, PAIP2B, TRIT1, RPP38, CCDC81, SATB1, CBX7, ELL, HIC2, INTS11, ZNF395, MYLK, LZTR1, DLK1,
DCUN1D2, ADGRG3, RAPGEFL1, BAZ1B, ATP11B, MAN2A2, SVIL, PRG2, CHN2, ERBB4, DALRD3, ECSIT, ARHGAP22, XKR8, CRY2, SLC2A1, PEX14, LRRK1, PGLYRP1, NLRP3, PIAS4, PITX2, TZMP1, S100A12, ARID3A,
PRTN3, MOK, MAST2, KAT6B, GMEB2, INTS3, TLN2, PFN2, TMCC2, VPREB1, NDUFS7, PMAIP1, LRRC2, ERLIN2, ADAMTS5, CCND1, VAV3, ZNF430, EIF3L, ZC3HAV1, PPP1R11, CTRL, SMARCD1, FAM174C, GALNT1,
PID1, MBOAT2, ST18, SLC38A10, GLG1, CLPS, WWOX, MTCH1, CTDP1, PADI4, VPS33A, CACTIN, SLC27A3, PTGDR2, CERK, TCF20, GMEB1, CLIP3, NPHP4, KLF7, MMP8, CPSF1, MAG, PATZ1, ANKRD6,
TREM1, AP3M2, PHF21A, SERPING1, SLC10A3, ECHDC2, LSM7, RTL8C, SAFB, AMPD1, CASC3, KCNJ2, IAPP, APOL1, H6PD, JUND, MBNL3, WDR7, PDGFRB, NFKBIL1, CORO2B, RABGAP1L, ACIN1, CAPN1, PER2,
VIL1, TUBB4B, PTCD1, PRRG4, PTPRN, CYRIA, XK, RESF1, GLA, GPI, WT1, PHF1, P2RY13, FAM32A, CLC, PI4KB, SEC14L5, FASTK, BIK, MAU2, SLC2A3, RING1, NOL9, RYBP, KHSRP,
HAS1, COL11A1, DFFB, SRPK3, CLTCL1, MAP2K2, SPRED2, SH3GL1, PGAP3, GFI1B, ARL2, ZNF692, LRP8, CRISP3, FPR2, TNS3, LIN28A, TRIM29, SCMH1, LRRN2, MTUS2, PTP4A3, TMEM184B, PIK3CG, KCNJ15,
LRRC47, CD177, ZNF423, P2RX1, KLHL26, MEFV, IL13RA1, CILP, AZU1, PPAN, INS, CPSF4, ELMO1, MAMLD1, YJU2, CEP43, LPAR2, PCBP2, MPO, URB2, PRDM2, HOMER2, UPF1, DIRAS3, NADSYN1,
ZNF335, GYPA, CRKL, IPCEF1, PELI2, MYG1, ZDHHC18, USP48, OS9, SCAMP5, AURKAIP1, FRAT2, TNIP2, PIK3CB, MIER2, MARCHF8, MMP9, NBL1, ZNF783, CLCN6, PSMD3, SAFB2, BST1, UNC119B, DNAJC1,
DENND5A, FAAH, CA4
